Gene set: Cytokines Unliganded Alter Sensitivity GSE67295 7
Species: Homo sapiens
Database: Enrichr library RNAseq Automatic GEO Signatures Human
Study: GSE67295
Set type: genes differentially expressed between conditions of a GEO RNA-seq study

Up-regulated or higher (250):
MYCN, ICAM1, TICAM1, EFNB1, PRAG1, BDKRB2, UNC13A, HIP1, HSPB8, PTPRE, RNF223, DNMBP, KMO, SPRY4, TNFAIP2, GALNT18, ATP2C2, MEX3A, PTP4A3, ADORA1, PITX1, SLC5A5, AREG, THBS1, ONECUT2,
ZNF703, CYP26B1, LRRN2, NINJ1, KLHL5, GFOD1, SERPINA5, TFF1, B4GALT5, IFNGR2, JMJD4, IFNAR2, MAMLD1, NFAM1, TLN2, MCF2L, SPECC1L-ADORA2A, KRT89P, STYK1, ADRB1, RAB40B, ADAMTSL5, MYC, VXN, IL17RB,
SLC25A24P1, CLUHP3, RHOBTB1, E2F6, PGR, KDM4B, WDR4, CYP4F22, ADORA2A, XBP1, IL32, KCNC1, KIF12, UVRAG, NEURL1B, SERTAD2, LTB, GFPT2, TNFRSF10A, SH3TC1, SLC2A6, IRAK2, CHST8, ERRFI1, LONP2,
IKBKE, NUAK2, CD83, PRMT2IP, ARMCX3, NFKBIA, EEIG1, ADRA2A, ZDHHC14, PDE9A, NFKB1, ELL3, WNT10B, DAPK2, SIX5, TRABD2B, DPM2, LONRF2, MAG, NFKBIE, MTCL1, RARA, S100A3, FZD9, NPHS1,
NBPF1, RIPK2, CHDH, ICOSLG, SLC27A4, PLEKHG4B, PITPNM2, CFAP157, HTR1D, NOL6, GAD1, GATA6, AC005336.4, ARHGAP31, SLC25A25, PNPLA3, DHRS2, ZBED10P, BCL2, BSN, CCL2, OPN3, SLC9A8, SLC38A12, SPATA2,
DLC1, OXTR, NRIP1, LAMC2, TGIF2, LOX, CH507-9B2.1, RPS6KL1, NFKB2, USP43, BARX2, RET, C6orf132, ITGAV, MAP3K8, CT62, ITGB5, CUEDC1, ARHGAP26, RASGRP1, FLT3, SHPK, RAB37, TIFA, IRGQ,
SLC22A5, KCNF1, CXCL12, PMEPA1, RAPGEFL1, WNT4, PRKAR2B, SLC16A9, CHSY1, RPS6KA2, CEACAM19, GPAM, PGLYRP2, VHL, SHB, FAM222A, PBX4, B4GALNT2, FOXK2, IL27RA, FOXI1, RP11-295K3.1, NKX3-1, A4GALT, ABAT,
TRIM47, STX11, TSKU, SEMA3G, ARHGAP40, IGF2, FJX1, AC240274.1, CTU1, TMED8, GAB2, JAK1, SIAH2, SEC14L2, USP31, MICAL2, IGFL1, DGAT2, CD22, SPNS2, TNFAIP3, LRIG1, APOA1, UNC5B, CYP4F11,
SLC6A6, B4GALT1, TNF, EFNA1, KIF3C, BCAR3, EGR3, KCNK5, PDLIM3, SERPINA4, ING1, GNA12, NBPF4, BID, VASH1, TANC1, BIRC3, RELB, TNIP1, PTGES, NAV2, MEAK7, RUBCNL, ANGEL1, MMP9,
NHSL2, IL6ST, SLC9A7, ASB13, EFNA3, ERN1, TGM2, HEG1, TRAF3, FOXC1, FHOD3, PTAFR, IFNGR1, NFKBIB, BCL11B, MYBL1, IGFBP4, MBOAT1, STAT5A, KCNK6, SMAGP, PHLDA1, AMZ1, LRG1, FMNL3

Down-regulated or lower (250):
ZNF211, GALC, KCTD7, FAM161B, DDIT4, TCEA3, TDRD5, HNRNPLL, PCDH10, IGSF3, CKAP2, KIFC3, ADRA2C, SFMBT2, WASHC2FP, C1GALT1C1, TUFT1, SLITRK6, HCFC2, PLEKHH2, EPHB3, PPL, PLBD1, STOM, ATP7A,
ARL4A, KCNG1, FBXL3, DKK1, MEF2A, RP11-40A7.2, INPP5J, SEMA3F, ATP2B1, ID2, H2BC6, CDKN1B, CTDSPL, PLCD1, H2AC25, NUCB2, EIF4A2, GRB14, ABCC5, TMEM125, EDN1, TCAF1, YPEL3, KANK2, ZFYVE19,
EPB41L5, RAB27B, GRHL1, ARHGEF26, ESRP1, PRKCH, RPRM, SRGAP2C, H3C6, KAT6B, MTERF4, ORAI3, FOXA1, MTA3, TMEM65, ASAP3, MOSPD2, SLC44A2, LNX1, GCNT1, TTC9, SPATA7, ERMP1, HEXIM1, RNF144B,
RIMS3, ZNF44, BMP4, GALNT10, ANK3, NCOA2, FHIP2A, IL1RAP, TRERF1, MPP7, RILP, VPS54, EPN3, CORO2A, RASA4, DLG3, GATA3, AMOTL2, ALAD, GPR39, EPS8, HILPDA, CCNG2, H1-0, SYT1,
PMP22, VANGL1, LRATD2, LHX1, ARL4C, SYDE2, SBK2, PNPLA8, ARMC9, SEMA6D, AMOT, RETREG1, TRIM45, RNF185, SRPK2, STRADB, AFAP1L2, PLEKHF2, UBP1, C9orf152, SAMD11, OSBPL10, PAK6, ABHD17C, APBA1,
TRIM2, RP11-61L23.2, DNAJC22, KLHL20, RETSAT, SLC20A2, MIR1199, MEIS2, CITED2, CXXC4, BLNK, ANKMY2, ARHGEF37, H2AC6, PIP4P2, CDYL2, PLIN2, WDSUB1, SELENOP, CBLB, WNT2B, BNIP3, PRR15L, MMP16, ZNF117,
NCOA1, ARHGAP18, OLFM3, PDIK1L, TWIST1, NUDT4, WNT7B, RBBP8NL, TRIM24, LIN7A, BCL2L1, LIMK2, RASL11B, ZNF467, ZNF433, TBC1D2, HEXIM2, TENM3, VIPR1, DAGLA, ID1, FAM110C, CD55, RIT1, MYO1B,
SPDEF, PLA2G4F, RNF103, SH3RF1, TFAP2A, ZNF572, PIK3R3, AKTIP, SYCP2, SLC25A36, ACSS3, H2BC21, PPFIBP2, EPOR, BRINP3, CERS2, ENTPD5, KIAA0040, ST6GALNAC2, GPATCH2, IGFBP5, MIA3, GYG2, TMEM150C, CDH3,
UBA3, PPP1R3D, RNF43, FAM217B, RAP1GAP, NVL, SGCG, SIDT1, CPEB4, ST8SIA4, CYRIB, ATP8B2, SLIT2, CBX8, TRAM2, TMPRSS13, TSC22D3, LMO7, NDRG1, TP53I11, OSR2, PDP1, DLX4, ARNT, ACOT8,
DIP2B, PEX19, SRGAP2B, TSPYL2, CSNK1A1, LGALS8, CTSL, ZMYM3, EPB41L4B, CRYBG1, CUL4B, KAT2B, SIPA1L2, MFAP3L, PDGFA, PIAS3, MAB21L4, SGCB, TENT5B, SERTAD3, AMIGO2, NRP1, FA2H, SPIN3, GLCE
